BRD-K18519621
Homo sapiens, Harmonizome dataset LINCS L1000 CMAP Chemical Perturbation Consensus Signatures

Set type: small molecule perturbation
Association: gene-small molecule associations by differential expression of gene following small molecule perturbation
Measurement: gene expression by L1000 assay

Increased expression (233):
FAM3A, S1PR2, ERAL1, SPAG7, APOBEC1, MAPK3, H1-5, ELN, PLXNA3, COL2A1, ATG4B, IL32, PARL, POLR2H, SZRD1, GPD1, PAX3, H2BC14, GMPPA, PFDN5, ZNF821, LAGE3, FAM50A, H2BC3, MTG1,
PDCD2, BEND5, DCTN5, EIF4A1, ALAS1, H2BC17, RHOC, ARPC4, SEC61A1, USP11, VSX1, ERCC2, GALNT12, PPP2R1A, BRD9, ECH1, PDPN, LHX5, HAS1, DERL2, NOS2, AMH, TAFAZZIN, CACNA1B, TIMP2,
CENPT, PCGF2, ARMCX6, RNF25, UBE3B, IFNA2, HBB, NEUROG3, ATP13A1, CHEK2, P4HA1, VPS4A, MDK, AVPR1A, NUCB1, TAC3, CDK16, HBQ1, CAMP, SLC10A3, FBXL15, FHOD1, RALY, ZIC3, ATP6V0A1,
ABHD17A, NAA10, BIRC5, CRIP1, EIF3K, NR1I2, BMP2, SFXN3, DRG2, SNX6, FBP1, LPCAT1, INSM1, NPPB, TAOK2, ICAM2, PLVAP, NTAN1, NHLH1, PRDM16, VOPP1, KRTAP4-7, SHOX, SCNN1D, ANKRD49,
VPS72, MMS19, MPG, DDAH2, SLC16A8, P3H1, HIVEP3, ANPEP, ECHS1, MED16, MAPK8IP1, CDK5, PTOV1, SULT1A2, TBKBP1, ASIP, CD2BP2, SELENOW, GLB1, DNASE1L1, TMEM214, GOLM1, RXRB, NTN1, SSTR2,
ADAMTS2, PRKAB1, UBE2L3, FARS2, BRMS1, NEUROD1, EMC6, MAGED2, SH3BGRL3, CRABP1, PITX2, TRPA1, HMGCL, PTPRA, GOSR2, MMP2, WDR25, AKR7A3, PEF1, KIF22, ABCG5, NCBP2, WDR13, HARS1, FGF17,
NKAIN1, TNIP1, C1orf54, RAC3, FBXW4, SERPINH1, GALNT10, STAT6, PMCHL1, SACK1E, SRRD, LMO1, CRY1, PCDHB11, HCRT, KLHL25, SPHK1, POLB, ATP6V0E1, GFPT2, FLOT2, CENPE, IST1, BEX1, FANCA,
FOXK2, ASPSCR1, EIF2B5, KAZALD1, NDUFB11, LFNG, CASP3, MYBL2, BATF3, LZTR1, COPS7B, BCL7C, METTL22, TMEM222, PCOLCE2, COL1A1, PRPS1, TUBG2, RPA2, IFI35, DNAJC8, GPC3, NUP88, RAPGEFL1, CIB2,
ABHD14A, PCOLCE, DLX2, RITA1, ANKRD40CL, PCDHGA3, COL11A2, DCLRE1B, NDFIP1, BEGAIN, SMARCAL1, PRMT7, NEUROD4, PPP6R3, RAB13, HSPBP1, PLBD1, FBLN2, SAP30BP, PRG3, AGAP2, FBRS, HNF4G, COXFA4L2, MCUR1,
EMP3, TM4SF5, ACADL, NTN3, SLC1A7, MYH7B, SIX2, MLX

Decreased expression (203):
CD101, GPR183, CPOX, EFR3A, MTAP, TARS1, MAB21L4, TJP1, RC3H2, GRHL2, API5, WASHC5, GPR75, EREG, BNIP2, TFDP1, PRKACA, DKK3, KIF5B, TESMIN, BCL2L2, DMD, TSGA10, TNPO2, CXADR,
TLR7, MAP3K9, MELK, BECN1, RPAP2, ZBTB44, SOS1, PDE4B, MTMR6, SNX1, STRN, EHF, SPDEF, ZNF350, WASF3, NT5C3A, AASDHPPT, NPTN, RHOT1, ARHGAP29, NIPBL, SMC2, ADNP, LIMK2, MYCBP2,
CLDN8, ST8SIA4, FOXJ2, ATAD2, CKAP2, CSNK1G1, C11orf58, RFC3, TAF2, R3HDM2, ROCK1, SNAPC3, TPT1, ABCA1, RPS6KA5, SP4, SIRAL2, PILRA, RAD21, TUT4, BICD2, CCZ1B, SUCLA2, TRIM22, ARMC1,
DAPP1, TOP1, KLHL9, TEX2, SP140, MS4A1, EPN3, IRS2, CTLA4, PTCD2, CEP170B, CCR8, PRND, MFSD6, SMCHD1, KTN1, TMOD3, ZNF623, SLC35E2B, SUZ12, APOL6, CEP350, STK4, ZC3H4, ELOVL5,
AKAP11, GTF2A2, EHD3, CCDC47, AMIGO2, TMEM40, MCM3, ATG3, CADM1, CACNA1D, SAP18, LALBA, USP8, SLC35A5, LPXN, SLCO1A2, ANKRD10, ZNF277, ATP6V1C1, ABCC10, CTNNAL1, BICRAL, COX6C, IPO7, RPL38,
RUBCNL, RNF6, NLRP3, SAMD9, ARAP2, SERINC5, SDHD, INPP5D, TSPYL5, LRRC8D, RBM47, MTMR4, NPEPPS, ZPBP, PTAFR, PUM2, UBE2H, ADARB2, TUT7, PPM1B, RIPK4, EOLA2-DT, TFCP2L1, HLA-DRA, PRRG4,
ANKS1B, LARS2, CLEC7A, PIK3CG, TUBGCP3, LRIG1, SEC14L1, P2RY10, ADSS2, LUZP2, RFPL3, PSMD11, FHOD3, COPS2, RCBTB1, CD84, FARP1, TRIM66, PPT2, STIMATE, LIG4, SNX19, ATXN7, FANCI, ALPK1,
SLC23A2, VWA8, SNX27, USP25, NDUFB4, THAP10, SFMBT1, FCGR2A, CMTM6, FAM120A, EED, ZSCAN31, RXRA, TBL1XR1, KPNB1, PARVA, SMC3, PRR11, ITIH4, FBXO9, PURA, ATM, MTM1, PGM1, CETN1,
XPO7, NOTCH4, NAA15
